# pancreatic cancer DOID-1793 human GSE23952 sample 798

Organism: Homo sapiens
Source: Enrichr library Disease Perturbations from GEO
Set type: genes differentially expressed in disease samples or models against controls
Resource: http://www.ncbi.nlm.nih.gov/geo/

Up-regulated or higher (314):
AP1M2, HYAL3, TSPAN12, TP53I3, NUAK1, FOSL2, STC1, CDCA4, MIR181A2HG, AZIN2, DLGAP1-AS2, ENC1, PRKAB2, S100A2, UCK2, JUNB, PIK3AP1, ELK3, SRRD, HS3ST6, MAP7, TFPI2, GAL, IL11, ABL2,
IER2, MLLT11, AMIGO2, RNF19B, KCTD11, PNPLA3, POLR1G, IL18, MAP3K14, SNAI1, BPGM, GLIPR1, LIMS2, ITGB3, ZC3H12A, SERPINA3, ARSI, HMOX1, FBLN5, GALNT10, CCN2, HEY1, RGS17, FJX1, LEFTY2,
PLEKHA8P1, LOC100506870, HOXB-AS4, PMEPA1, LAPTM5, CD70, GLIS3, TUBB2B, S100A11, CDCP1, PLEK2, NKAIN4, UPP1, FOXF2, F2R, COL5A1, CLTB, ARHGDIG, MIR31HG, GJA1, WHRN, ULBP2, CTPS1, PLAU, GEM,
MIR23AHG, TAGLN2, CCND2, IL32, PFKFB3, MAP2, SESN2, TNFRSF12A, NKAIN1, KIAA2013, FSTL3, PXN, CRACR2B, PRKCA, KIAA1549L, HRH1, GLIPR2, SPSB1, FABP5, TGFB1I1, QPCT, TSPAN15, CDC42EP1, LTBP2, SH3KBP1,
TPST2, BOLA2, UBTD1, CTSV, SMAD7, FRMD6, TGM2, ATOSB, FAM171A1, NOG, UAP1, ESAM, COL7A1, C3orf52, SLC2A8, UBASH3B, PLOD1, LOX, HES4, SRPX, BATF3, RRAS, LOC100506922, MCAM, SYT1,
CLN8, MEG8, TPM4, TMEM217, FHL1, FXYD5, LOC100507248, ADA, PDE2A, FOXS1, LMCD1, ADGRG1, BHLHE40, GALNT2, ADAM19, SMOX, EPAS1, OVOS2P, ULK1, HES1, SERPINE1, PROCR, COL1A1, NF2, CCDC9B,
JAG1, CRYAB, ZYX, DACT1, MIR100HG, P4HA3, CEMIP2, HSPB1, EP300-AS1, FNDC3B, ITGA2, TNFSF9, C3orf80, PIK3CD, DUSP15, ANGPTL4, PNP, DDX11, CRYAA, SMS, PVR, PARD6G-AS1, TUBA4A, DDB2, KCNK6,
METRNL, VEGFC, TNFRSF10A, CLEC18A, IER3, EPHB2, PLPP4, RNF121, BCAT1, LRP4, SLC35F2, MIR22HG, DEPP1, PPP1R13L, LOC100507507, PLAUR, FOSL1, ID1, ACOX2, CRLF1, JAM2, SPHK1, LITATS1, MGLL, PALM2AKAP2,
FZD8, MAP1B, FLRT2, SRM, RGS20, PPP1R3B, FRMD5, CA13, PCOLCE2, SPOCK1, BCL2A1, TMEM158, DRAXIN, MSANTD3, FKBP1A, FHOD3, ACTN1, FHL3, CASTOR1, RYBP, ALKBH8, TRIM9, COL5A2, TAGLN, STEAP3,
F2RL1, ATF3, SCHIP1, TMEM51, RAB31, MICALL1, LOC100506718, IGF2, PPP1R14C, GADD45B, LBH, DSEL, LEFTY1, EIF4EBP1, SULF2, RCL1, ENAH, NT5E, MYO10, OCIAD2, DNER, SPDL1, TM6SF1, SLC22A4, RFTN1,
MYL9, BOP1, PDXK, GALNT6, PDLIM7, LINC00623, PUS1, FAM114A1, PALLD, CHST3, ARHGEF18, ZSWIM6, CBL, GXYLT2, PROC, TMEM92, PADI2, CDH19, LIPG, DNAJB1, JUN, SIK1, CGB5, KLF7, GOLGA7B,
SLC25A37, SNAI2, HCK, MAMLD1, PYGL, ITGA3, CSRNP1, SLC20A1, ST20-AS1, S100A3, DHX37, SCG2, THBS1, LOC100288985, REEP1, HTRA1, SLC41A2, SMURF2, HTR1D, CD59, TAF13, MREG, RHOB, MAP7D1, TGFBI,
OXTR, IGFBP3, CCM2L, YKT6, TPM1, FLNA, VLDLR, PRDM1, PCDHB6, LOC102724508, DNAJB2, CFHR1, TUBB2A, FIBCD1

Down-regulated or lower (286):
ACADSB, AGBL2, AGR2, AHCYL1, AHRR, ALDH5A1, ALDH6A1, AMDHD1, AMN1, AMOTL2, ANO5, APOLD1, ARNT2, ARRB1, ARRDC4, ARSJ, ASB9, ATPAF1, BBS10, BCOR, C10orf143, C14orf132, C5, CA11, CABP7,
CACNA1D, CADM2, CBFA2T3, CBLN2, CBX7, CCNDBP1, CCNG1, CCNG2, CD24, CD302, CDH1, CDKN1B, CDKN2C, CELSR2, CEMIP, CFD, CIMAP3, CITED2, CLDN3, CLIC2, CRABP2, CREBRF, CRYL1, CTNNAL1, CTSF,
CTSO, CXCL16, CYB5B, CYB5D2, DDRGK1, DDX60, DKFZP586I1420, DKK1, DMXL1, DPY19L2P2, EAPP, EFCAB3, EID2B, EID3, EN2, EPCAM, ERMP1, ETFRF1, F8, FAM107B, FAM43A, FAM8A1, FAT4, FBXO15, FLRT3,
FOXA2, FOXQ1, FRAT1, FRAT2, FSTL5, GALM, GAS6, GCHFR, GDA, GLIS2, GLRB, GMPR, GNAI1, GPRC5C, GPX1, GPX4, GRAMD1C, GRAMD2A, GRHL3, GSAP, GSE1, H2AC17, H2AC19, H2AC6, H2AC8,
H2BC21, H3C10, HBP1, HEG1, HEXIM2, HHIPL2, HILPDA, HOTAIR, HOXB-AS3, HOXB2, HOXB5, HOXC4, HPGD, HYKK, IDH1-AS1, IFI30, IFI6, IFIT1, IFITM1, IFITM2, IFITM3, IFT70A, IFT70B, IFT74, IGDCC4,
IGFBPL1, IL17RB, INHBB, IRF2, IRX3, JAG2, JUP, KBTBD3, KBTBD7, KCNB1, KCNH2, KCTD6, KISS1R, KLHDC9, KLHL15, KLRC3, KLRC4, KLRK1, KRT15, KRT18, KRT8, LAMA5, LGALS3BP, LGALS8, LGR4,
LINC00261, LINC00886, LINC01003, LINC01963, LNPEP, LOC100129550, LOC100131607, LOC100288092, LOC100288152, LOC100288911, LOC100506730, LOC100506966, LOC100506979, LOC100507557, LOC101927204, LOC283357, LOC285147, LOC400099, LOC645722, LOC727916, LOC729570, LOH12CR2, LXN, LY6E, MANSC1,
MAP2K6, MB, MDK, MYADM, MYO5C, NBL1, NEK7, NEURL1B, NKAIN2, NME3, NNT-AS1, NOL4, NR2F1, NR2F2, OLMALINC, OSR2, PACRG, PAX2, PAXIP1-DT, PCDH9, PDGFD, PDK4, PEG10, PHLDA1, PIAS1,
PLCD4, PLEKHH2, PLK2, PPARA, PPL, PPP1R1B, PRKAG2-AS1, PSME1, PTGER4, RAB17, RAB26, RAB40B, RAP1GAP2, RASD1, RET, RIMKLA, RIPOR3, RMI2, RSPH1, SALL2, SCGB1D2, SCIN, SCNN1B, SCNN1G, SCUBE2,
SDK1, SDR16C5, SERPINF1, SERPINI1, SHISA2, SKIDA1, SLC16A14, SLC2A12, SLC46A3, SLC4A11, SMAD3, SMIM1, SMIM14, SORBS1, SPATA17, SPRY1, SSTR5-AS1, ST8SIA4, STK32B, STOX1, SUSD2, TAF1A-AS1, TENT5C, TESK2, TFAP2A,
TFAP2C, TFF3, TGFBR3, THNSL1, THSD7A, TLE2, TM7SF2, TMEM170B, TMEM205, TMEM225B, TNS2, TOB1, TOLLIP-DT, TOX2, TOX3, TPPP, TSGA10, TSHZ1, TSPAN4, TST, TSTD1, TXNDC16, TXNIP, VIT, WIF1,
YPEL1, ZBED5-AS1, ZC3H6, ZFP2, ZIC2, ZMYND12, ZNF217, ZNF404, ZNF546, ZNF658, ZNF704

Study: GSE23952
